Organism: Rattus norvegicus
Source: Enrichr library DrugMatrix
Set type: genes differentially expressed in rat or human cells and tissues after a compound
Resource: https://ntp.niehs.nih.gov/drugmatrix/

Up-regulated or higher (275):
Manba, Pef1, Xylb, Pitrm1, Sdhd, Rnls, Tfrc, Creg1, Dusp3, Tmt1a, Ppp1cb, UGT1A6, Mat1a, Psma6, Slc19a2, Ppp4r3a, Nop9, Apoo, Itih4, Sc5d, Gsta2, Atg12, Irak1, Rbbp7, Cpeb4,
Tmem97, Ptgr1, Rad23b, Gstm1, Gsta3, Wdr83os, Rps10, Prdx1, Tmed9, Fam98a, Apoa1, Cp, Mgst1, Ephx2, Zfp36l1, Acox2, Serpina3m, Grhpr, Atp5pb, Ugdh, Akr1d1, Cox7b, Slc22a1, Rpl39, Rps3a, Rps20,
Auh, Gclm, Vdac2, Pdia3, Hnrnpk, Cdv3l1, Psmd2, Cyb5a, Ndufa5, Tsku, Enc1, Idi1, Afg3l2, Pgcka1, Pmpca, Prkci, Rps8, Acaa1b, Immt, Ctsl, Stau1, Aox1, Aldh6a1, Gstt1, Pebp1,
Ppm1a, Sptbn1, Msmo1, Cyp2c6, Kat2b, Gstt3, Pcca, Hprt1, Itpa, Ptcd3, Dhrs1, Pnpt1, Mdh2, Emc3, Nipsnap3a, Acsl4, St3gal6, Tpt1, Minpp1, Gdi2, Echdc1, Uqcrc2, Pnrc1, Maob, Pdlim1,
Ddc, Rab38, Pxmp2, Luc7l2, Ets2, Furin, Plpp5, Mrps35, Uox, Larp4b, Lyplal1, Gsr, Nqo1, Nnt, Timm10b, Lgals8, HIAT1, Psme2, Ubl3, Bnip3l, Fam120a, Ldhd, Bkgd, Rnf128, Cyp3a23-3a1,
Chpt1, Eif2s1, Nipsnap1, Osbpl9, Tgoln2, Dnajc3, Decr1, Ube2g2, Selenoi, Kdelr1, Lrpprc, Esd, Psmb7, RGD1564906, Ephx1, Reep6, Hmgcr, Pgam1, Gnpnat1, Yipf1, Cdh1, Lamp1, P4hb, Atp6ap2, Apcs,
Dhtkd1, Calm3, Timcc, Serpina10, LOC302085, Stt3b, Trap1, Alas1, Cnn3, Abcc2, RGD1565157, Acss2, Gda, Acat1, Arl1, Parp16, Chmp5, Nsun2, Cyp2c22, Ywhag, Zfand6, Usp33, Bsg, Epb41l5, Abcc3,
Kdelr2, Tm9sf2, Mrpl16, Mvd, Ece1, Plin3, Lurap1l, Nme2, C1qbp, Mif, Fem1b, Selenof, Fdft1, Ftcd, Ttn, Diaph1, Clpx, Pon1, Marchf6, Ndufb11, Ufsp2, Abcb11, Orm1, Ugp2, Akr7a3,
Glyatl2, Rab11a, Pgrmc1, Ugt2b15, Macir, Cd14, Nek7, Sec23b, Atp5f1c, Dpp4, Stbd1, Pcbp1, Trappc13, Ethe1, Ndel1, Sar1b, Psmb3, Slc40a1, Slc10a1, Ppcs, Hspe1, Slc22a18, Lamtor1, Srsf5, Fkbp11,
Bpnt1, Fbxo9, Cxcl9, Ces1e, Mal2, C9h2orf69, Trappc6a, Serpina3c, Spcs3, Amfr, Pbld1, Me1, Cdc50a, Psma5, Ankrd13c, Sec11a, Abcb6, Tmem205, Sod2, Gclc, Ndufa3, Trpm7, Ebpl, Klf6, Fmo5,
Serp1, Gamt, Rnf139, Cd302, Avpr1a, Tmed7, Gadd45a, Ndufs2, Cyp2j3, Cyp51, Atp5mc1, Pck1, Pecr, Mvk, Vdac3, Tpsb2, Retreg1, Eif2s2, Pabir1, Chchd3, Nit1, Arl8b, Ubqln1, Cyp3a18

Down-regulated or lower (325):
Ca3 Ghdc Urod Ndufs7 Mrpl42 Cdo1 Pttg1ip Cd74 Dab2ip Glod5 Tarbp2 Son Ndufb10 Trir Tubb5 Isca2 Serpina3n Cfi Cideb Wfdc2 Popdc2 Acadvl Txnip Prph Spp2
Acaa2 Sds Jchain Hspa5 Depp1 Acadm C3 Akr1c14 Gjb1 Fads2 Snw1 Creld2 Sult1a1 Acta2 Adi1 Cdh17 Tst Acy1 Lamp2 Pgrmc2 C5h1orf210 Igfbp3 Srd5a1 Gck Serping1
Abtb2 Alas2 Btf3 Plbd2 C18h18orf32 Flna Lman1 Lage3 Ppp1r3c Gys2 Nfib Mpnd Clec4f Dnajc15 Tln2 Fetub Gc Serpind1 Psmg1 Csad Npm1 Tcp1 Itih3 Dnpep Apoe
Hal Pcolce Prodh1 Rpl29 Cyp7a1 Pdia5 Sf3b2 C1s Mrfap1 Use1 Ccl6 Nptxr Cops9 Pemt Crem Sult1e1 Smad5 Rps6 Pigr Msrb1 Slc38a3 Slc27a2 Pah Smim14 Ivd
Cdc42 Cxxc5 Cbs Oaf Cyp1a2 Pmvk Col18a1 Echs1 Fahd2a Acp5 Ctla2a Scp2 Rbis Adipor2 Rps19 Adora3 Tnfrsf9 Rnase4 Azgp1 Stmn1 Sod1 Anapc11 Kcna2 C1qc Gckr
Stard10 Abcc6 Map2k5 Adra2b Etfb Ibsp Rpl12 Tmem14c Tmem256 Rps11 Urah Gbe1 Lhpp Dmgdh Lipc Khk Fth1 Hibadh Gchfr Glul Ccdc80 Fcgrt Cpq Rpl10a Ssna1
Rack1 Cth Fabp7 Dnase1l3 Pyroxd2 Pitpnb A2m Snrnp25 Serpini2 Dstn Tmbim6 Atp2b1 Rrp7a Csrp1 Sult2a1 Abi1 Dpys Dgat2 Tmem176a Slc6a13 Ehhadh Reln Ppdpf Mmp2 Plg
Cpb2 Wbp1l Fasn Mgmt Eif5 Mrps5 Ldhal1 Papss2 Apoc1 Uqcc2 RGD1561181 Aif1 Insig2 Fbp1 Mrpl28 Pc Ang Atp6v1c1 Hspa8 Comt Lias RT1-Da Txn1 Serpina11 Hp
Cfap20 Aldh3a2 Hmgb2 Babam2 Cnppd1 Vtn Tmem150a Phlda3 Enpep Cpt1a Osgin1 Ypel3 Egfr Macroh2a1 Herpud1 Tyrobp S100a16 Cavin3 Grn C4bpa Abhd2 Dcxr Vegfa Plac8 Slc25a30
Selenop Pkig Snrpel1 Ltbp4 Rarres2 Slc34a2 Bmp1 Mrpl10 Hacl1 Rbp1 G6pc1 Gls2 Eef1b2 Npc2 Nedd8 Fcna Nsdhl Acadl Rpsa C9 Tagln2 Ifrd1 Slpi Eef2 Cisd3
Shmt2 Ces1c Amacr Macrod1 Plpp3 Cyp2c11 Rhog Hao2 Asic3 Rpl23 Alb Mpst Cd63 Taldo1 Adtrp Sert1 Gnmt Retsat Capn15 C4bpb Ctss Ldha Crym Mtarc2 Dusp11
Baat Phb2 Fgb Pnp C1qa Abhd8 Pgap6 Clk4 Ctdsp1 Kynu H1f0 Rab29 Nlgn2 Med1 Dusp2 Prodh2 Acsl1 Tsc22d1 Cyp4f6 Ahcy Slc22a7 Mrpl27 Apoa5 Cope Polg2
Dapk1 C13h1orf115 Acsl3 Sparc Lcat Cyp2e1 Mrps23 Jtb G0s2 Hsd17b6 HSD3B SULT1C1 Cxcl12 Stac3 Fabp1 C1qb Aspg Chka Mbl1 Nrep Rps15 Pklr Gmfg Selenow Ndufb7

Gene list: Cinnarizine-750 mg/kg in CMC-Rat-Liver-5d
